Organism: Homo sapiens
Source: Enrichr library RummaGEO DrugPerturbations 2025
Set type: genes differentially expressed after treatment with a drug or compound
Resource: https://rummageo.com/

Up-regulated or higher (331):
ABCE1, ACSS1, ACTG1, ADCY1, AK1, ALDH1B1, AMIGO3, ANAPC1, ANAPC7, ANKLE1, ANKRD54, ANO5, AQR, ATAD2B, ATP5MG, ATP5PB, BAZ1B, BCS1L, BLCAP, BMPER, BNC2, BRDT, BRIP1, BTN3A3, C1QBP,
C4orf46, C9orf40, CACNA1D, CACYBP, CALM1, CALN1, CAP1, CAPN2, CAPRIN1, CARD11, CASC3, CBX1, CCAR1, CCDC14, CCDC15, CCDC18, CCDC77, CCNI, CCT5, CDCA8, CDK5RAP1, CDKN3, CDYL2, CEP152, CEP20,
CEP72, CHD4, CKAP5, CLN6, CNOT1, COA1, COPS6, CSTF2, CTNNAL1, CTNNBL1, CTPS1, CUL1, CWC15, DCPS, DDX23, DDX39B, DDX42, DDX47, DHODH, DHX33, DHX9, DNAJC5, DROSHA, DYNLL1, DYNLT1,
EBNA1BP2, EED, EFCAB11, EIF2B1, EIF2B3, EIF2B5, EIF4A3, EIF4E, EIF4G2, ELAVL1, ELAVL2, EME1, EN2, ENAH, ENKUR, ERCC2, ERLIN1, EWSR1, EXOSC10, EXOSC2, EZH2, FAM120A, FANCG, FARSB, FIGN,
FKBP4, FRMD3, FTSJ1, FUBP1, FUNDC2, GEMIN5, GNPDA1, GP2, GPR39, GRPEL1, GUCY2F, HDGF, HMBS, HMGB2, HMGN2, HMMR, HNRNPA3, HNRNPM, HNRNPU, HSP90AB1, HSPA8, IGSF9, ILF2, ILK, IMPDH2,
IPO5, JAML, KIF15, KIF22, KNTC1, KRT5, LARS2, LAS1L, LGALS4, LMNB1, LPL, LRPPRC, LSM2, LYPD1, MIS18A, MLH1, MPHOSPH6, MPHOSPH9, MRM2, MRPL11, MRPL18, MRPL24, MRPL35, MRPL37, MRPL40,
MRPL47, MRPL51, MRPL9, MRPS27, MRPS31, MTF2, MTHFD1, MTMR12, MYCBP, MYL6, MYLK2, NANOGP8, NAP1L4, NAT10, NAV2, NCOR1, NCOR2, NDUFA9, NEDD1, NF2, NOC3L, NOL11, NOL6, NOP14, NOP2,
NOP56, NSD2, NUP107, NUP133, NUP188, NUP35, NUP37, NUP43, NUP85, NVL, ODF2, OXGR1, PAICS, PARK7, PDCD11, PDLIM1, PDLIM5, PDSS1, PGAM5, PHF19, PITPNA, PITRM1, PKMYT1, PLAC1, PLP2,
PNN, POLA2, POLDIP3, POLE2, POLR1A, POLR1B, POLR3K, POTEF, PPIA, PPIL1, PPM1G, PPP1R8, PRMT5, PRPF19, PRPS1L1, PSPC1, PTDSS1, PWP1, PXMP2, QRFPR, RACGAP1, RAN, RANBP1, RBFOX2, RBM3,
RBM8A, RBMX, RCCD1, RFC3, RFC4, RFT1, RIMBP2, RNASE3, RNASE7, RNASEH2A, RPL22, RPL22L1, RPS26, RRM2, RSRC2, RSU1, RUMY1, RUMY2, RUVBL1, RXYLT1, S100A2, SDHB, SDSL, SENP1, SF3A3,
SF3B3, SIGMAR1, SLC19A1, SLC25A15, SLC25A21, SLC25A28, SLC25A3, SLC25A43, SLC43A3, SNRPD2, SNRPD3, SNX5, SORD, SPC24, SRSF1, SRSF2, SRSF7, SSRP1, STIP1, STRIP2, SUMO2, SUPT16H, SUV39H2, TAF9B, TAGLN2,
TAMM41, TARDBP, THOC5, TICRR, TIMCC, TIMM21, TIPE1, TMEM14B, TMEM237, TMPRSS7, TOMM20L, TPI1, TPM3, TRAM2, TRAPPC11, TRIP13, TRIT1, TRMT44, TTC27, TTL, TTLL4, TUBA1B, TUBA1C, TUBB, TUBB4B,
TUBB6, TXNL4A, UACA, UBE2C, UBE2D2, UBE2G2, UBE2I, UTP14A, UTP4, VARS1, VCL, VDAC1, VDAC2, VKORC1L1, VPS29, VPS45, VSIR, WDHD1, WDR1, WDR3, WDR5, WDR77, XPO1, XPO7, XRCC5,
YWHAE, YWHAQ, ZFHX4, ZNF85, ZRANB3, ZWINT

Down-regulated or lower (217):
PPARA, NGRN, TACC2, MTNR1B, HNRNPA1L2, FABP3, HIP1R, CCNG2, RELA, ARFGAP3, MMP8, TRPM7, ACD, YPEL5, CIC, RRAGC, NUMB, WASHC2C, SARAF, PROB1, JADE2, SEPTIN12, PDXK, SALL1, MXI1,
GAL3ST3, SCARB2, DHX32, STX4, FICD, BSDC1, GNB5, LONRF1, MBOAT4, MEX3B, TMBIM1, LAMTOR4, VEGFB, SOS2, TMED10, KCNH6, PNRC1, POLD4, ATP6V0E1, ATP6V0A1, CDH12, PTPRE, TCP11L2, CYBRD1, PCDHGA10,
KANSL1L, PALM3, ZDHHC14, WASHC2A, GOLGA6L7, NAGK, CTNS, FBXO42, CD46, SRD5A3, TBCEL, MAP1LC3A, DCX, FYN, HSD17B14, SORCS1, UBXN6, SRGAP2C, WDR24, IDI1, PELI3, IFNGR1, ETNK1, VWA3A, TMEM150A,
RIMS3, U2AF1L4, TRANK1, GLTPD2, DUSP9, MAPK10, SHISA4, FDPS, MMP24OS, NUDT14, CYP51A1, BTN3A2, TBC1D17, DSCAM, UBE2H, CCKAR, RAB31, TNIP1, TMEM186, FLRT3, SAT2, OCLN, GALK1, OTUD1, KLF3,
PLAC9, APOL1, CELSR3, PHLDB3, TMEM260, ZBED3, YIPF2, VGLL4, SLC1A1, PRXL2A, RAB22A, EFHD1, YPEL2, INPP5F, HEXA, CRB3, SMPD2, ZNF471, TMEM127, TSC22D3, PCCA, BORCS5, KIAA0513, SLC38A7, CERT1,
OCEL1, NR1H2, ISG20, TBC1D4, RHOQ, NATD1, VPS13C, CAB39L, TAMALIN, MON1B, HBP1, SLC5A10, STARD4, MEIS3, SLC22A23, ZBTB7A, RNASE4, MTHFR, ACTL10, ARMCX3, ATP6V0D2, DNASE2, KIF13B, SYT14, CORO1B,
PRDX5, SELENOH, ARHGEF3, DLL3, TP53INP2, RAB43, ICAM1, ATP5MF-PTCD1, TPRG1L, SCGB1D1, PHYH, SLC16A13, SLC17A5, FPR3, HMGCR, ARHGAP24, TMEM134, NOG, PRICKLE4, HECA, HSPB9, LENG9, PLEKHM1, SNX9, SCD,
SQLE, ARHGAP4, SLC12A6, AGAP2, FBXL20, INSIG1, SERINC3, MCOLN1, RNF185, ALKBH7, HCN3, SERF2, KLHL24, PIK3IP1, ATP6V1C1, CDK20, CCSER2, RNF13, CREB5, HMGCS1, FOXO3, FGF13, ZMAT3, GNPDA1, SLC10A6,
P3H3, TOM1, DAB2IP, RNF187, CYB561, TBC1D10A, MBOAT7, ACY3, SCO2, MAGED2, PAPSS2, ORAI3, CHMP1B, TMEM191B, URI1, PCDHA7, HSD17B4

Gene list: GSE111247 14 V 5 TEMOZOLOMIDE HUMAN
Study: GSE111247
